Organism: Rattus norvegicus
Source: Enrichr library DrugMatrix
Set type: genes differentially expressed in rat or human cells and tissues after a compound
Resource: https://ntp.niehs.nih.gov/drugmatrix/

Up-regulated or higher (295):
Tubb5, Mgat3, Rb1, Smap2, Abcb10, Mob1a, Bst1, Usp38, Rrm1, Nop53, Lcn2, Slc38a2, Etnk1, Inhbe, Marchf6, Tyrobp, Snw1, Son, Slc40a1, Clta, Zfhx4, Canx, Myh9, Nfe2, Rnf130,
Vps51, Rpl12, Fhl1, Nfe2l2, Slc20a1, Cox5a, Fam111a, RGD1561181, Hspa5, Sp4, Dnmt1, Tmed2, Cdkn3, Copz1, Diaph1, Kmt5a, Cdc42, Hmgb1, Ralbp1, Pnp, Csgalnact2, Tcp1, Arrb2, Ldha, H1f0,
Ciao2a, Ube2j2, Lyz2, Ctbp1, Tpm4, Rnaset2, Fam117a, Prr13, Rpl10, Rbpms2, Fam76a, Tspan3, Zup1, Sert1, Tbce, Gatad1, Lig4, Hipk1, Ywhah, Tmpo, Igfbp5, Pck2, Hmga2, Hp1bp3, Notch2,
Swi5, Akr1a1, Myo9b, Atp6v1a, Ddx42, Ilk, Atp5mf, Srsf5, Eif4e2, Pip4k2a, Sptbn1, Derl1, Ttn, Dusp2, Chd4, Ccni, Hck, Gp5, Atp5f1a, Mllt10, Wdr1, Pabir1, Xpo1, Top1, Tuba1b,
Ddx6, Ss18, Lsm12, Morc3, Dlgap5, Tmcc2, Nlgn2, Capn15, Zbtb7a, Adora3, Rere, Acta2, Hk1, Glod5, Lmnb1, Anxa1, Ranbp9, Rac1, Pon2, Eif4g2, Eef1b2, Srgn, Fen1, Tsc22d1, Prr14,
Xpo7, Il16, Lig1, Hrg, Plcl2, Cdc50a, Septin5, Tpm2, Hmgn1, Pacc1, Msh2, Wipf1, Taldo1, Smc1a, Cd74, Rab27a, Sypl1, Cyb561a3, Cenpt, Med1, Fth1, Guk1, Jagn1, Dusp7, Ttyh3,
Sike1, Lgals3, Vdac3, Furin, Tubb4b, Pgk1, Gmfg, Strip1, Zfp638, F5, Fads1, Mknk1, Ybx1, Ewsr1, Mkrn1, Qki, Lypla2, Pttg1ip, Hmgb2, Atp5mc3, Cbln2, Mmp2, Anp32e, Amfr, Acyp1,
G3bp2, Npm1, Prg2, Kifc1, Kel, Tln1, Scamp2, Alox15, Ndufb8, Coa5, Wdr13, Galnt2, Cs, Rpl10a, LOC682398, Cpne3, Ebf1, Vwf, C17h6orf62-ps1, Ikzf5, Cnot8, LOC366772, Copa, Ctsz, Ghdc,
Lamp1, Septin2, Gypc, Baat, Tollip, Fbxw5, Eif5b-ps1, Glcci1, Hnrnpa1, Pdlim1, Prph, Trappc2, Kmt2b, Npy, Rasa3, Syvn1, Prc1, Rab6a, Ccna2, Arhgef3, Fcmr, Arpc1b, Pdia3, Gabarap, Pnpla2,
Dapk1, Abi1, Fgl2, Rack1, Nup210, Grn, Cxcl12, Pum2, Stmn1, Ptpn11, Ypel4, Pcbp1, Dync1li2, Memo1, Chchd3, Pitpnb, Sdcbp, Rps7-ps20, Cnppd1, Wbp2, Dek, Stk10, Chst10, Mrpl53, Tor1aip1,
Nedd4l, Aurkb, Ran, Popdc2, Atp2b1, Jchain, Uso1, Tlnrd1, Abtb1, Csrp1, Lyl1, RT1-Da, Eif5, Mrfap1, Hnrnpk, Hadhb, Lcp1, Ctla2a, Net1, Btbd1, Tacr1, Slain2, Cavin2, Prps1, Cnp,
Sertad2, Trim28, Pecr, Rbm8a, Cd1d1, Arhgap18, Banf1, Cic, Ifrd1, Araf, Fermt3, Ca2, Glul, Cpeb4, Sh3bgrl3, Eef1g, Tfrc, Plac8, Kdelr1, Trak2

Down-regulated or lower (305):
Thpol1, Adprs, Ifrd2, Clns1a, Ptpn6, Mrpl32, Col5a1, Farsb, S100b, Polr1h, Bpgm, Ncln, Snrpb, Uba2, Psmb10, Dusp11, Hal, Churc1, Slc6a18, Nedd8, Ddx1, Pik3cd, Upf3b, Sub1, Prpsap2,
Ttc13, Chtopl1, Carhsp1, Arid2, Txnl4b, Col10a1, Ostf1, Lsm5, Rps6, Rab11a, Hmgn3, Dhrs1, Stradb, Rpl32, Spp1, Tpt1, Gpnmb, Cib1, Luc7l2, Rps20, Septin1, Rgs2, Rps17, Ndufb11, Fbl,
Ap2m1, Ccl6, Itm2c, Gpsm3, Psmd11, Lilrb4, Psmb9, Puf60, RGD1563521, Creld2, Stmp1, Gpc1, Hcfc1r1, Mif, Cdk1, Psmc4, Spc24, Cd320, Ube2v2, Psma4, Rai14, Pnrc2, Ubqln1, Lamtor1, Gnb1,
Cr1l, Nudt16l1, Mat2b, Gars1, Rps11, Cstb, Mrpl18, Serbp1, Stx5, Rbm25, Map4k3, Dynll1, Tmem14c, Nkg7, Tardbp, Katnbl1, Col1a1, Ucp2, Nsun2, Triobp, Haus4, Psmc2, Pts, Calm3, C1qbp,
Baz1b, Hspe1, Ints13, Bzw1, Apoe, Rpl21, Rps8, Ap1s2, Pum3, LOC685548, Rassf5, Calm2, Arl5c, Apoa1, Dennd5a, Idh3g, Ssr2, Prpf38b, Col6a3, Gata1, Casp2, Selenop, Sft2d1, Hmbs, Sae1,
Ubqln4, Rbm17, Cisd1, Hmox1, C1h11orf98, Rgr, Pth2r, Orm1, Rsad2, Col9a2, Pcolce, Ubl3, Pgls, Mki67, Atg101, Racgap1, Psmd13, Txnip, Rps19, Tprg1l, Lsp1, Exoc3l4, S100a4, Tmem256, Cd36,
Arhgdib, Fcna, Pfdn5, Kansl2, Rnpep, Rpsa, Alas2, Mrpl16, C1h11orf58, Rec114, Cbx5, Pnrc1, Tle5, Cnn2, Atp1a3, Eif4a1, Tarbp2, Psmb3, Iqgap3, Skap2, Cdipt, Rrp7a, Ceacam1, Ndufs7, Setd1a,
Ndufb10, Coq7, RT1-DMb, Smco4, Gadd45a, Sod1, Cd37, Selenow, Zfand6, Chst12, Tmbim6, Serpina3m, Mrpl28, Timm23, Lgals3bp, Padi3, Slc7a7, Ifit1, Mdh2, Lrba, Urod, Dnajc8, Acaa2, Slpi, Tgfbr1,
Tmem50a, Hnrnpm, Erp29, Tsen34, Isca1, Echdc2, Ypel3, Mrps33, Timm13, Kcnn4, Clybl, Exosc4, Prdx1, Rsl1d1, Rnf10, Ddx27, Rfc1, Pi4ka, Fech, Hemgn, Acp5, Rhog, Comt, Psmb4, Prf1,
Cox7a2l, Psme1, Stk38, Eif3g, Cxhxorf38, Larp7, Macroh2a1, Use1, Cndp1, Rpl6, Eif3h, Bri3, Cdr2, Sf3b3, Id3, Cd63, Smad5, Nme2, Bsg, Dohh, Klc1, Bola1, Cox14, Rexo2, Ube2b,
Usp3, Vps36, Psmb7, Ppp1cc, Psmd2, Atp5mc1, Ndufa5, Atp6v0b, Samm50, Rab4b, Ybx3, Rpl39, Bnip3l, Sdhb, Kat2b, Hp, Khk, Gss, Psma5, Mrpl17, Septin9, Babam1, Lrg1, Gdi2, Polr2g,
Ptpn18, Vsir, Mmp9, Rcn3, Fcnb, Acadl, Hspa8, Btf3, Tnc, Ankrd13a, Plod2, Rbm3, Dhrs11, Itpa, Rnps1, Rps10, Rhoc, Pan3, Ggh, Bcas2, Pgam1, Sparc, Rps15, Gsta2, Arf5,
Mmp14, Alad, Plbd2, Cd53, RGD1564906

Gene set: Foscarnet-350 mg/kg in Saline-Rat-Bone marrow-3d
